Gene set: Macroh2A Deficits Autism-Like Behavior GSE147064 1
Species: Mus musculus
Database: Enrichr library RNAseq Automatic GEO Signatures Mouse
Study: GSE147064
Set type: genes differentially expressed between conditions of a GEO RNA-seq study

Up-regulated or higher (250):
4930503L19Rik, 4933430I17Rik, Abhd15, Ackr3, Akirin1, Aldh1l2, Appl1, Arhgap5, Ark2n, Arl5b, Ascc3, Atl3, Atp10d, Atp8a1, AW146154, AW549877, Bclaf1, Bhlha9, Bnip5, C77370, Capn7, Carmil1, Casd1, Casp1, Ccar1,
Ccdc25, Ccdc88a, Cd1d1, Cdk14, Cep55, Cers6, Chic1, Chsy3, Ckap2l, Cps1, Cramp1, Crb1, Creb1, Crebzf, Ctxnd1, Cwf19l2, Dbf4, Dcbld2, Depdc1a, Dido1, Dnajb9, Dnajc13, Dpp10, Duxbl1, Ebf1,
Eed, Eif3j2, Eif4a-ps4, Epha4, Erbin, Etv1, Evi2b, Exog, Fam13b, Fam13c, Fbl-ps2, Fignl1, Fktn, Flrt2, Fmn2, Fnbp1l, Fut8, Gabra2, Gcc2, Gclc, Glra3, Gm10263, Gm10409, Gm11585, Gm12573,
Gm12896, Gm12918, Gm13167, Gm13285, Gm14117, Gm15387, Gm16042, Gm16216, Gm18537, GM21897, GM21967, Gm26920, Gm3005, Gm3020, Gm3468, Gm3667, Gm36996, Gm38393, Gm45038, Gm45140, Gm5641, Gm6565, Gm7332, Gm9531, Gm9892,
Gpd2, Gpkow, Gpr137c, Gpr21, Grm7, Gucy1b1, H2-T24, H2bc24, H4c17, Hace1, Hells, Hmcn2, Hsf2, Iars1, Ift70a1, Il15ra, Isoc1, Itsn2, Iws1, Jade3, Jag1, Kat2b, Kctd8, Kif3a, Klhl13,
Klhl34, Kmt5b, Kpna2, Lpgat1, Lrrn1, Luc7l2, Lysmd3, Magi2, Map7d2, Mb21d2, Pcm1, Mbtps2, Mospd1, Msantd4, mt-Nd4l, mt-Nd5, Mycbp2, Naa25, Ncapg2, Ncoa2, Nipbl, Noct, Npy1r, Nsrp1, Ntn4,
Nup58, Nxph1, Ormdl1, Osbpl9, Pcdha3, Pggt1b, Phf20l1, Pigh, Pla2g4b, Plin4, Plk2, Plscr4, Pms2, Pnrc2, Pou3f4, Ppfibp1, Ppp1ccb, Prc1, Prkci, Prkx, Ptprz1, Qprt, Rab18, Rad21, Rad54b,
Raph1, Rarb, Rbm41, Rcbtb1, Rdx, Rgmb, Rnasel, Rnf19a, Rnf20, Rnf38, Rpl14-ps1, Rps13-ps1, Rps13-ps2, Rps6ka3, Rrm2, Rundc3b, Septin6, Spp1, Sgtb, Slc38a6, Slc40a1, Slc5a7, Slc6a1, Slfn9, Sstr1,
Stra6l, Supt16, Syt14, Tacr3, Taf4, Tbc1d23, Tc2n, Tcf12, Tenm1, Tgoln1, Thap2, Thoc1, Tmeff2, Tmem140, Tmem168, Tmem209, Tmem65, Tmx1, Ttk, Txndc16, Tyw2, U2surp, Ugdh, Usp15, Usp34,
Usp37, Vstm2a, Wee2, Xiap, Yars2, Zbtb33, Zbtb44, Zc3hav1l, Zcwpw1, Zdhhc17, Zdhhc6, Zfand5, Zfp109, Zfp146, Zfp383, Zfp583, Zfp59, Zfp74, Zfp763, Zfp955a, Zgrf1, Zmym2, Zswim5, Zswim6, Zyg11b

Down-regulated or lower (250):
2310022B05Rik, A530084C06RIK, Aatk, Abcb8, Acaa1a, Adap1, Adck2, Adprh, Akt1s1, Aldoc, Ankrd9, Ankzf1, Ap1b1, Aph1a, Apobec3, Arhgef25, Arhgef4, Asb18, Asl, Atp5me, Axin1, Barx2, Bcar1, Cactin, Cad,
Calcoco1, Capg, Capn1, Ccdc136, Ccdc61, Ccdc86, Cd274, Cenpb, Cib2, Clstn1, Cnbd2, Cnmd, Coro1a, Cotl1, Cox6c, Cpa1, Csrp2, Ctdsp1, Cygb, Cyp4f16, Dct, Ddah2, Ddx54, Dedd2, Def6,
Dennd1a, Dgkz, Dhrs1, Dhx34, Dmrt3, Duxbl1, Dvl1, Dyrk2, Efna3, Efnb1, Eif2b4, Emid1, Emx1, Ephb6, Erbb2, Erf, Exosc5, Fads2, Fam110a, Fam162a, Farsa, Fbxo10, Fbxo46, Fbxw17, Fcho1,
Fjx1, Flt1, Fmc1, Fndc10, Foxb2, Foxo4, Gadd45gip1, Gadl1, Galk1, Garnl3, Gatad2a, Gfus, Gm16570, Gm20431, Gm21972, Gm27029, Gm2956, Gm4332, Gnl1, Gorasp1, Gpi1, Grk2, H2bc23, Hdgfl2, Hgs,
Hscb, Htra2, Ier5l, Ifitm2, Ighmbp2, Igsf8, Ihh, Immp2l, Inf2, Inppl1, Insyn1, Itpk1, Itpkb, Junb, Lingo1, Lmo1, Lmx1a, Loxl1, Sap25, Lrrc17, Lrrn2, Ltbp3, Macroh2a1, Man2c1, Mapk7,
Mapk8ip1, Mapk8ip2, Mdga1, Me3, Mettl23, Mfsd12, Miga1, Mitf, Mmp14, Mpp2, Mpv17l2, Mt1, Mt2, Naa38, Ncdn, Ndufaf2, Ndufb4, Nelfa, Nfatc4, Nphs1, Nsmf, Ntmt1, Ntsr2, Nxph4, Odf4,
Orai3, Oxld1, Pam16, Parp4, Pcp4, Pdk2, Phkg2, Phyhip, Pigs, Pik3r2, Pkm, Plbd2, Plekhg5, Plscr3, Plvap, Pnkp, Polr2k, Polrmt, Pou5f1, Ppard, Ppib, Ppp1r14a, Ppp1r1b, Prap1, Prrx2,
Prxl2b, Ptgr1, Ptk7, R3hcc1, Rab43, Rbfox3, Rbks, Rcc1l, Rcor2, Rexo2, Ripor1, Rnaseh2a, Rnd2, Rnh1, Ropn1l, Rpl12, Rpl22l1, Rpl28-ps1, Rps13, Rps21, Rps28, Rps29, Cabp1, Scarb1, Sdccag8,
Sema7a, Sgsm3, Sh3gl1, Shmt2, Slc25a29, Slc27a4, Slc44a2, Slc45a1, Smad6, Smg6, Smtn, Spryd3, Srebf1, St3gal6, Stard3, Suox, Surf1, Sympk, Syn1, Tfe3, Thop1, Tkt, Tmem11, Tmem143, Tmem254,
Tmsb10b, Trip6, Tsc22d4, Tsfm, Ube2g2, Ube2u, Unc45a, Uqcrc1, Usp20, Uxt, Vat1, Vps37b, Wdr74, Wdr93, Wdtc1, Wnt7b, Zbtb32, Zfas1, Zfp13, Zfp369, Zfp553, Zfp784, Zfp862-ps, Zfp968, Zyx
